Organism: Homo sapiens
Source: Enrichr library LINCS L1000 Chem Pert Consensus Sigs
Set type: genes differentially expressed after treatment with a drug or compound
Resource: https://maayanlab.cloud/sigcom-lincs/#/Download

Up-regulated or higher (247):
SAR1A, ETV1, TM4SF4, PAK6, BACH2, FGB, SERPINF1, EDNRB, EIF5, NUP153, HEATR1, BAZ1A, LECT2, ARL6IP1, ARF6, AFM, GSTZ1, PEG10, CXCL10, E2F2, KRT14, FGL1, GUCY1A1, ADO, HRG,
ARHGEF7, FERMT2, ZNF721, ZGPAT, CKS2, MPRIP, KRT5, CYP2E1, PLAT, KAT2B, B4GALT3, AGR2, EFNB2, ARGLU1, TNFRSF10B, SDS, F9, LCP1, GRAMD4, CYP2A6, TPST2, STK17A, E2F3, GZMH, SAP18,
VCL, HSPA12A, STUB1, ISOC1, MYBL1, WNT5B, PDZD8, AXL, CCN2, RBM26, SNX7, PLK2, FOXN3, PCNA, MDC1, MAT2A, GLRX5, HDAC6, SLC75A1, MAP3K9, SORL1, USP6NL, FABP5, TOX, RPIA,
SLC10A1, CTNNAL1, GBP1, CHORDC1, LRIG1, HNRNPM, CCN1, SAMD4A, SERPINC1, PNMA1, PARM1, PLXNA1, OTC, PHLPP1, GALC, KPNA2, HGD, RBBP6, DIPK1A, ALDH8A1, MAMLD1, SFTPB, ARHGAP19, SERPINB9, SMCHD1,
CCNB1, BATF3, MBL2, ABCA8, FEZ1, DKK1, CDC20, AREL1, NDUFB1, ATP8B1, RBM25, HPGD, CCND2, XPO7, THAP12, ENDOD1, CX3CR1, HSPA8, PTCH1, KIAA0753, PAH, ITGA4, IRS1, SACS, SYNJ1,
WEE1, MYO1B, NOTCH2NLA, JMJD1C, LDHB, SGCE, PNN, GHR, NKX3-1, PUF60, PTPRK, SOS2, FGA, PIP4K2A, PTGER4, PPP4R3A, RPS4Y1, MMP12, SPRY2, PLEKHM1, HLA-F, PTHLH, C9, HABP2, LSM5,
SERPINA7, DNAAF2, BCOR, ASXL1, LGALS3, PFKL, POSTN, LPIN2, PPP4R1, DMD, KCTD12, SULT2A1, SPEN, VCPKMT, DLC1, ARMCX6, FNBP1, PPIF, MPHOSPH8, MOXD1, COL4A2, AKR1D1, CD8A, DYNLT3, EGR2,
ELOC, ADH1C, CFHR4, RAPGEF2, HLA-DQA1, CEP57, GNMT, CHD1, CPE, ADH1B, TESC, NCAPD3, CYP2C8, NPIPB3, TFR2, SRSF5, PTPN6, ARAF, YWHAH, LUM, OXTR, IER5, GUCY1B1, CDH1, ADH1A,
CDCA4, HNRNPA2B1, AGO2, ARL4C, CA2, TMEM131L, IL1RAP, SLC12A2, CIT, HMGB2, PRPF4, FEN1, HBB, SLC25A6, SOX10, PNISR, ZMYM2, SUV39H1, ZC3H13, SLIT2, SLC22A1, USP12, DLG5, EPHA2, SPP2,
CEMIP2, HPRT1, PTPRE, PRKCQ, SELENBP1, AHSA1, UBQLN2, PPM1A, SLC25A15, KLHDC2, APOD, LAMB1, ANO1, SMURF2, TTR, SPON2, PHLDA2, CXCL9, CEP170B, KLRK1, GEM, KHDRBS3

Down-regulated or lower (250):
SERPINB5, ALDH1A1, NUPR1, HSD17B11, TMEM147, MMP14, PRRG4, DDIT4, ABLIM1, COXFA4L2, OGFOD3, NOP10, COG5, FXYD3, SAMSN1, TNFAIP6, CALML5, MNS1, CD163, RER1, SLC7A7, AKR1B10, CD164, QPCT, ISG20,
GNS, NPY1R, NPEPL1, DCLK1, CCL18, FAM107A, AQP3, HDDC2, AKAP12, MSRB2, SLC35A1, ABCG1, ACTC1, BEX3, SCPEP1, LRRC17, NELL2, MAP7, ASNS, EML3, TCF4, TNFAIP3, VAT1, S100A12, DLK1,
SFRP4, CPM, TREM1, GRIA2, CLC, ISG15, EIF5A, TM7SF3, CFD, ARHGEF3, CRISP3, BST2, SSBP1, NCAM1, C5AR1, IL13RA2, NXT2, YIPF5, AZU1, TCF12, TXNDC9, PIR, MS4A4A, TPPP3, S100A7,
TM4SF1, EYA1, LIMCH1, FCGR2A, MFSD1, RBMS1, SLC7A8, MPO, CETN2, CLEC2B, HSPB1, MGP, RESF1, HOXC6, LY96, SOX11, MSRB1, OAS1, CDC42, ATP9A, LTF, POLR2I, RAD23A, IGFBP5, MYL6B,
NPTX2, ST6GALNAC2, PDZK1IP1, MSMO1, ANAPC13, UGDH, FIS1, PRAME, FKBP14, PIK3CB, C3AR1, PLN, DIRAS3, ORMDL2, VLDLR, ITFG1, CHMP2A, SLC26A2, SLC7A11, ATP6V0E1, STIMATE, CSRP1, PRTN3, TSPYL5, PLTP,
KRCC1, HEBP1, S100P, MEOX2, STAR, WASHC3, ACP5, PEX11A, EXOSC7, PARL, ADAMDEC1, ELANE, NNAT, DACH1, SERPINA3, CSTA, PPARG, LRIF1, DHX40, EPHX1, F13A1, SLC16A4, IDH2, CHI3L2, DRC9,
STMN2, LEPROT, RNASE2, CFB, HOXC10, DES, DNM1L, TNFSF10, TCEAL9, SLC1A1, MT1F, AHCYL1, ACSL1, PRKCI, CYB5A, BIK, FAM216A, CD74, OLFM4, TLR4, SLC38A6, CDC45, TMEM45A, ZIC1, PCOLCE2,
RUVBL1, SQLE, LOX, GGPS1, SLPI, TRIM16, TNNT1, CSGALNACT1, INHBA, PSPH, S100A9, CALU, CLEC5A, CALR, TMEM231, MXI1, GULP1, NDUFAF1, TOMM34, TSPAN1, PGD, EMP1, MRPL40, ZKSCAN1, CA12,
UCHL1, S100A8, NDRG1, RBM34, MCUB, MT1X, NTS, BAG3, MGAM, DHRS9, SERF2, PPP1R3C, LRRFIP1, CACNA2D2, CEACAM6, SPAG16, FSD1, PRKACB, MS4A3, ATP5PD, THBS4, TSPO, PYROXD1, ZNF586, CST6,
ATP6V0E2, CTSZ, BHLHE41, CYTIP, UXS1, COLEC12, GATM, AK4, CYB5R1, CDK5, BRD4, ABLIM3, SCD, LGR5, MLF1, FABP6, ASAP2, MT1M, DYNLT1, STN1, CRK, SPP1, LCN2, TPM2, P3H2

Gene list: Sulfadiazine
